Organism: Homo sapiens
Source: Enrichr library LINCS L1000 Chem Pert
Set type: genes differentially expressed after treatment with a drug or compound
Resource: https://clue.io/

Up-regulated or higher (56):
MAFF, ELL2, SERPINE1, PLPP3, BBX, CTTN, SRPX, DEPP1, LPXN, PDZK1IP1, ITGAV, CD55, ITGA6, SERPINA3, LYZ, VAT1, MTHFD2, SPP1, HMGA1, MT1F, MLPH, SAV1, CXCL13, RNASE1, SCGB2A2,
MBNL2, NUPR1, ENO2, CBS, FHL2, PNKP, FEZ2, RGS5, SQSTM1, DDIT4, ALDH1A2, FCGBP, TFPI, ARHGEF2, RGCC, FUCA1, SELENOP, ACVR1, ALDH1A3, LDLR, LDB2, ARHGAP5, INPP1, MT1G, CAMK2N1,
DUSP6, CD59, ABHD2, BIK, NOS3, PDLIM5

Down-regulated or lower (51):
PBX3, TMEM97, MCM10, COL5A1, GINS2, SESN1, PLAC8, CDC20, NEB, DACH1, KIF20A, LGR5, FGFR4, PLK1, TOP2A, GGH, HMGN3, TRIM2, H2AX, FGFR3, BUB1, UBE2C, DHRS2, FABP7, MAD2L1,
CPA3, TRIP13, CD81, CHEK2, CDK1, FEN1, TYMS, GABRE, MELK, BST2, IGL, BIRC5, REEP1, POLE3, OIP5, CCNF, MYBL1, THAP11, FOXM1, CCNA2, RFC5, CALM1, LMNB1, NEK2, IFIT1,
CDC42

Gene list: LJP005 HEPG2 24H-SAR-245408-10
